Set: CPC009 HA1E 6H-BRD-A86792397-10.0
Species: Homo sapiens
Database: Enrichr library LINCS L1000 Chem Pert
Set type: genes differentially expressed after treatment with a drug or compound
Resource: https://clue.io/

Up-regulated or higher (42):
AAK1, ACD, AKAP13, AKR7A3, ALDH1L1, CALHM2, CCDC86, CDH3, CENPN, CMAS, DECR2, DNTTIP2, DYNLT3, EID1, EIF4B, ENTREP3, ETS1, FBXO11, FBXO9, FOXM1, GAPDH, GNAI3, GRIK1, HUNK, HUS1,
IFI44L, IL6ST, KDELR2, LDLRAP1, LMO4, MPZL1, MSX1, NRXN2, PKLR, PPP1CA, PSG3, SLC27A3, SMYD3, SYNRG, TBC1D1, TEAD3, UBR7

Down-regulated or lower (34):
- ACO2 (aconitase 2)
- AQP1 (aquaporin 1 (Colton blood group))
- ARID5B (AT-rich interaction domain 5B)
- ARRB2 (arrestin beta 2)
- ASPN (asporin)
- ATP6V0A2 (ATPase H+ transporting V0 subunit a2)
- BABAM2 (BRISC and BRCA1 A complex member 2)
- BCL7A (BAF chromatin remodeling complex subunit BCL7A)
- CACNB1 (calcium voltage-gated channel auxiliary subunit beta 1)
- CASP2 (caspase 2)
- CEBPE (CCAAT enhancer binding protein epsilon)
- CHKA (choline kinase alpha)
- CIB2 (calcium and integrin binding family member 2)
- CLDN7 (claudin 7)
- CNPY2 (canopy FGF signaling regulator 2)
- CORIN (corin, serine peptidase)
- CSTF1 (cleavage stimulation factor subunit 1)
- CYP2A6 (cytochrome P450 family 2 subfamily A member 6)
- DDX49 (DEAD-box helicase 49)
- DEPDC5 (DEP domain containing 5, GATOR1 subcomplex subunit)
- DERA (deoxyribose-phosphate aldolase)
- DUSP4 (dual specificity phosphatase 4)
- FANCI (FA complementation group I)
- GLP2R (glucagon like peptide 2 receptor)
- HADHB (hydroxyacyl-CoA dehydrogenase trifunctional multienzyme complex subunit beta)
- IKBKE (inhibitor of nuclear factor kappa B kinase subunit epsilon)
- RAI14 (retinoic acid induced 14)
- RAP1GAP (RAP1 GTPase activating protein)
- RFC5 (replication factor C subunit 5)
- SEC22B (SEC22 homolog B, vesicle trafficking protein)
- SLC1A1 (solute carrier family 1 member 1)
- TOP2A (DNA topoisomerase II alpha)
- ZNF862 (zinc finger protein 862)
- ZNF91 (zinc finger protein 91)
